Organism: Homo sapiens
Source: Harmonizome dataset NIBR DRUG-seq U2OS MoA Box Gene Expression Profiles
Set type: drug perturbation
Association: gene-drug perturbation associations by differential expression of gene following drug perturbation
Measurement: gene expression by RNA-seq

Increased expression (3):
- OAZ1 (ornithine decarboxylase antizyme 1)
- MYL6 (myosin light chain 6)
- SZRD1 (SUZ RNA binding domain containing 1)

Decreased expression (2):
VMA12 JPT1

Gene set: AC-12-PZ00_0.1uM
Dose=0.1uM (Novartis)
